Organism: Homo sapiens
Source: Harmonizome dataset NIBR DRUG-seq U2OS MoA Box Gene Expression Profiles
Set type: drug perturbation
Association: gene-drug perturbation associations by differential expression of gene following drug perturbation
Measurement: gene expression by RNA-seq

Increased expression (8):
COX7C, SSR4, ROMO1, NDUFB11, POLR2F, RNASEH2C, POLR2L, FAU

Decreased expression (2):
ACTG1, SHFL

Gene set: AD-94-TN76_0.1uM
Dose=0.1uM, Probucol, Serine Protease Hepsin Inhibitors;ABCA1-mediated cellular lipid efflux inhibitor;Antioxidants targeting ABCA1, HPN (Novartis, 4912)
Link: https://pubchem.ncbi.nlm.nih.gov/compound/4912
